Organism: Homo sapiens
Source: Enrichr library Sciplex Drug Perturbation Signatures 2025
Set type: genes differentially expressed after treatment with a drug or compound
Resource: https://jaspar.elixir.no/

Up-regulated or higher (499):
ABCA1, ABCC1, ABCC3, ABCC4, ABHD18, ABHD2, ABI1, ABLIM1, ABTB2, ABTB3, ACACA, ACER2, ACSL3, ACSL4, ACYP2, ADAM17, AFF1, AFF4, AK1, AKAP13, AKR1B1, AKR1C1, AKT3, ALCAM, ALDH3A2,
AMIGO2, ANKFY1, ANKRD11, ANKRD17, ANO6, ANXA4, ANXA7, AOPEP, APP, ARFGEF2, ARHGAP12, ARHGAP18, ARHGAP5, ARHGEF12, ARHGEF28, ARHGEF3, ARL15, ARSD, ASPH, ASXL2, ATOSA, ATP1B1, ATP5F1E, ATP8B1, ATP9A,
ATXN2, BABAM2, BAIAP2L1, BAX, BAZ2B, BCAP31, BCAS3, BCL2L1, BCL6, BDP1, BICDL1, BLVRB, BMPR1B, BOD1L1, BRWD1, BTBD10, CA12, CAB39, CAMK1D, CAMK2D, CAPN2, CAVIN1, CCDC91, CCNK, CD151,
CD24, CD2AP, CD63, CD81, CD99L2, CDC42BPA, CDC42BPB, CDH17, CDPF1, CDR2, CERT1, CFH, CHD1, CHGB, CHKA, CHORDC1, CLIP1, CLIP4, CLU, CNKSR3, CNNM1, CNNM2, CNTN1, CNTNAP3, COL4A3,
COL4A4, CORIN, CORO1B, CORO1C, CP, CPEB2, CPPED1, CREBBP, CRY1, CSAD, CSNK1A1, CSNK1D, CST3, CSTPP1, CTBP2, CTSD, CTSL, CTSS, CTTN, CXXC1, CYFIP2, CYP20A1, CYRIB, CYTH3, DAPK1,
DCTN4, DENND4C, DHRS3, DIAPH2, DIP2B, DNAAF9, DNAJC10, DNM2, DNPEP, DOCK5, DPY19L3, DSCAM, DST, DSTN, DTD1, DTNBP1, DUSP5, EARS2, EBF1, EDA2R, EEPD1, EFNA5, EGFR, EGLN1, EIF2AK1,
EIF4G3, ELF3, ELOF1, ENAH, EPB41L1, EPDR1, EPHX1, EPS8, ERC2, EREG, ESYT2, ETF1, ETNK1, EXOC6B, FAF2, FAM107B, FBXL17, FBXO22, FBXO32, FBXO34, FBXW11, FCHO2, FGD6, FGFR1, FHIT,
FILIP1, FMNL2, FNBP1, FNDC3A, FNDC3B, FOXN2, FTO, GALM, GALNT1, GAREM1, GBE1, GCLM, GCNT2, GCNT3, GDF15, GEN1, GGA2, GLS2, GNAI2, GNS, GOLGA4, GOLM1, GPATCH8, GPCPD1, GPX2,
GRAMD1A, GRAMD1B, GRIN2B, GRINA, GRN, H2AC6, H4C8, HEATR5A, HEG1, HERC1, HIF1A, HIP1, HMGCS1, HNRNPLL, HOMER2, HSF1, IGFBP4, IGSF1, IKBIP, IL1R1, IL6R, IP6K2, IRAK1, IRAK2, IRS2,
ITFG1, ITGAV, ITGB5, ITM2B, JAK1, JMJD1C, JUP, KDM5B, KDM6A, KIAA1217, KIDINS220, KLF7, KLHL24, KLHL5, KMT2E, LGALS3BP, LHFPL2, LIMCH1, LIPH, LITAF, LMCD1, LMNA, LPIN1, LRMDA, LRP10,
LRP1B, LRRFIP2, LTBP1, LTBP3, LURAP1L, MAML3, MAP1B, MAP3K13, MARF1, MAST4, MATN2, MBNL1, MBNL2, MCCC2, MDM2, MEGF9, METAP2, MGA, MGME1, MKLN1, MLEC, MLXIP, MROH1, MTMR12, MUSK,
MYADM, MYH9, MYL6, MYO18A, MYO6, MYOF, NAMPT, NBEA, NBR1, NCKAP1, NDUFAF6, NDUFS1, NEDD9, NEK1, NEK9, NFAT5, NPEPPS, NR2C1, NR3C1, NR4A2, NRCAM, NRG1, NRIP1, NSD1, NT5C2,
NTN4, NUAK1, OGA, OGDH, OPA3, OSGIN2, P3H2, PACS1, PAPPA, PARD3B, PBLD, PCDHB16, PDGFD, PDK4, PDXK, PDZD8, PEBP1, PERP, PGM2L1, PHF3, PIAS1, PIK3C2A, PIKFYVE, PLA2G4A, PLD3,
PLEKHH2, PLPP1, PM20D1, POC1B, POLR2A, POLR2L, POLR3C, PPDPF, PPIL4, PPM1D, PPP1R13B, PPP4R3A, PRICKLE2, PRKX, PRXL2A, PSME4, PTEN, PTMS, PTPRK, PTPRM, QRICH1, RAB10, RAB11FIP1, RAB3B, RABGAP1,
RAPGEF1, RAPH1, RARB, RASAL2, RASEF, REEP3, REV3L, RHOBTB3, RHOQ, RIN2, RNF13, RNF145, RNF170, RNF19A, ROCK2, RPS27L, RPS6KA3, RTN3, SAMD4A, SCD, SEC31A, SEMA3C, SENP6, SERINC3, SERINC5,
SERPINE1, SETBP1, SETD2, SETD7, SFTPA2, SH3KBP1, SH3RF1, SHLD2, SIK3, SLC11A2, SLC25A16, SLC25A25, SLC2A6, SLC35B4, SLC35E3, SLC35F3, SLC36A4, SLC4A7, SLC5A3, SLC7A11, SLC7A5, SLK, SMAD3, SMC5, SMC6,
SMG1, SMG6, SMIM14, SMOC1, SMOX, SMURF1, SMURF2, SNX13, SORT1, SOX4, SPECC1, SPINT2, SPPL2A, SPPL3, SQSTM1, SRPX2, SSH1, STAMBP, STAT3, STK39, SUFU, SVIL, SYNE1, SYNE2, SYNJ2,
SYTL2, TACC1, TAF15, TAOK1, TATDN3, TAX1BP1, TBC1D14, TBC1D5, TBL1X, TCF25, TCP11L1, TEAD1, TFPI, TGFB2, TGFBI, TGIF1, TGOLN2, TIGAR, TIMP2, TIPARP, TKT, TLK2, TM4SF20, TM7SF3, TMBIM6,
TMC7, TMEM117, TMEM123, TMEM131, TMEM135, TMEM65, TMEM68, TNFAIP8, TNFRSF10A, TNFRSF21, TNFSF15, TNPO1, TNRC6B, TOR1AIP2, TP53, TPD52L1, TRIO, TSC22D2, TSG101, TSKU, TTC28, TTC6, TTYH3, TXNRD1, UACA,
UBAP1, UBE2H, UBL4A, UGCG, UGDH, USP15, USP3, USP9X, UTRN, UTY, VOPP1, VPS13C, WASHC4, WNT7B, WWOX, YWHAG, ZBTB20, ZBTB38, ZFAND5, ZFHX3, ZFP36L1, ZKSCAN1, ZNF644, ZSWIM6

Down-regulated or lower (500):
RRBP1, ITGB4, RBMX, DCP1A, PUM3, NTRK3, PLCH1, FUS, ADGRG6, SLC4A4, EHBP1, FTL, TACC3, THSD4, CORO2A, RCOR1, PLCB4, DOCK4, RPS6, RPL8, RPSA, RPL38, PSD3, IDE, NUP153,
PABPC1, MYO1E, FOXM1, KRT7, INTS7, LRP8, HGSNAT, BICD1, NACA, MKI67, MTFMT, ZRANB3, AFG2A, TMTC3, FRAS1, CPT1A, SH3RF2, CSE1L, ANP32A, RPH3AL, PPA2, AGR2, CACNA2D1, TFRC, KIF5B,
CTCF, AHCYL1, SRPK2, LPP, KRT8, ARHGAP24, ELF2, SUPT16H, SMARCC1, DIAPH1, CHCHD3, HILPDA, CALM2, PUF60, CLDN2, ATAD2, ST3GAL2, PLEC, LARP1B, ROBO1, FCGBP, TMOD3, RALY, RPS3, FN1,
XRCC5, CELSR1, KIFC3, EP400, RREB1, PDE4B, KRT81, PFN1, YWHAE, CSNK2A2, KIF4A, BTBD7, GULP1, RFX3, PDE8A, DHDDS, ASAP2, NHSL1, GPRC5A, SAE1, RNF43, RPL13A, LTBP4, POU2F1, IQGAP1,
PRC1, ANXA2, SCN9A, GABRB3, ATP6AP1, RPL15, PTGS2, SLC25A2, TMEM223, TMED10, SET, SND1, RSF1, KIF14, FAM120A, EIF4B, WASF2, STAU2, BRIP1, MUC5B, SSH2, CGGBP1, UBE2E2, NUP88, MDFIC,
SCARA5, KDM2A, INPP4B, PNPT1, NBAS, EHMT1, MASTL, NOSTRIN, UCK2, RPS8, TCIRG1, FLNA, MPRIP, RPL18, UNK, SPATS2, PARK7, MECP2, GABPB2, EXOC6, PKP4, PPP6R3, PDLIM5, MSI2, SRGAP2,
SBF2, SYT1, SLC1A5, RHOA, TOP2A, CCDC57, NCOA7, UNC13B, CYP4F3, TALDO1, CACNA1D, TMPO, FAT1, SEC22A, BRCA1, GCLC, NAP1L1, MSRB3, NUP210, C5, TLN1, CMSS1, RPN2, SKIL, TPX2,
KDELR1, KYNU, NOP58, CENPF, RPS5, SEC11A, EIF3A, PRR11, CEACAM6, TASOR2, LRP6, HM13, OLA1, TFAP2A, GNPDA1, NUP160, POLA1, RAB33B, PCNX2, PLEKHA5, IGSF11, LETMD1, RHPN2, CCT4, MRTFA,
SF3B1, PRKCA, PPIG, ASPM, HNF1A, ABHD3, HP1BP3, KARS1, PDE1C, ACTG1, IGF2BP3, ACTN4, SSR2, POLE2, SRBD1, LDHA, HIPK2, TTLL10, LMAN1, MAP4K3, SGMS1, PUS7, SHTN1, KIAA1958, KMT2A,
RAB3GAP2, LMNB1, ENO1, KIF13B, FBXO17, IGF2BP1, PDE10A, WWC1, TMSB10, DIS3L2, PON2, TPR, AGAP1, PDE4D, SLC39A11, PARN, SUGP2, LIN9, CANX, METTL15, PDE3A, BAZ1B, PHIP, RPS17, ERBB3,
VCP, EIF4G1, SLA2, PDE7B, TAGLN2, RFWD3, HNRNPC, RHOBTB1, SIDT1, CSDE1, CSGALNACT1, MUC5AC, PHACTR4, GAPDH, GNB1, BMP6, COX8A, PIP4K2B, ECT2, ZC3HAV1, KIF18B, SLC12A2, NPAS2, KPNB1, EXT1,
ARHGAP11B, USP6NL, IARS1, MARCKS, ITGB1, MYO1D, MYO10, PHKA2, SNRNP200, FNBP4, DLGAP3, PCDH9, SFXN5, VKORC1L1, ILF3, CEP128, VIRMA, DENND1A, UGGT2, IGF1R, RPN1, AP1S3, POLR1A, RPLP1, RBFOX3,
SOS2, TBX18, NEB, WDR62, RPS11, OSBPL10, HNRNPU, TMEM41B, DPY19L1, TOM1L1, CYP24A1, PTK2, LGR4, FLNB, RPL23A, NUP205, APTX, MELK, ZNRF3, ARHGAP1, FANCI, DIAPH3, UBE2R2, MAGI3, NCAPD2,
RNF213, MSN, WWTR1, HJURP, STIP1, DHX15, TUBA1B, DTL, KMT2C, FBL, INO80, RPL32, VCL, SLC3A2, CAPNS1, ATP11A, RBM28, RPS2, MEIS2, ANP32B, SNRPB, AKR1B10, LSM14A, HNRNPUL1, MGAT5,
CENPP, MAP3K20, IPO7, EZR, SNAP25, UBC, ST6GAL2, MTUS1, CDCA2, CCT3, DDX50, PLEKHA6, RPL37A, VPS54, KATNBL1, RAD51B, LAMB1, ZMYND8, GINS1, TUBB, KRT18, NCEH1, NUSAP1, CCDC47, USP32,
AHNAK2, SH3D19, ELMO1, PLP2, TCF7L2, FANCA, DDX56, WDHD1, MACROD2, STIM1, LARGE1, RPS16, KNTC1, NCAPG2, LONP2, CCSER2, NEIL3, NMT1, EVA1C, GMDS, NFIB, CCND1, RABGAP1L, RPL37, SHC1,
MYO19, ANTXR1, AKR1C3, PRRC2B, CDC25B, STX8, NEDD4L, GPC6, NRF1, EEF2K, LRIF1, CPLX2, SIPA1L3, KIF21A, STRBP, LOC112694756, JAG1, KIF18A, ARID1B, TMCC1, PARPBP, NUCKS1, RNF149, RPLP0, ATRX,
PSMD1, COBL, ARID2, ARHGAP26, NIPBL, ZFYVE9, CRLF3, MGST3, MORC4, NCOA3, TENM3, NSD2, PHGDH, UBR4, PDE7A, RAP1B, ACAD10, UBXN4, SWAP70, HSP90B1, MTCL2, LPGAT1, FOXK1, ZFP64, POM121,
DEK, GNAQ, PCM1, PKM, RARS1, PRKDC, VCAN, NLN, VMP1, RPS9, DNAJC5, SMC4, RBBP4, PARD3, UBTF, LLGL2, UBA2, UPF3B, RPS21, ALDH3A1, AGO2, ITGB1BP1, CLTC, HMGB1, PLD5,
PBX1, P4HA1, SPTBN1, MAP3K9, VPS13B, THADA, NCOR2, ADCY8, HSPA5, IPO9, MGST1, HSP90AA1, NSMCE2, AVPI1, AKR1C2, ZFAND6, SETD5, P4HB, HACD3, DGKD, CLASP2, CLSTN1, SGCE, MED13L, TPM4

Set: A549 DANUSERTIB 10UM 72H
